# Lenalidomide (hemihydrate)_A498

Organism: Homo sapiens
Source: Harmonizome dataset Tahoe Therapeutics Tahoe 100M Perturbation Atlas
Set type: drug perturbation
Association: gene-drug perturbation associations by differential expression of gene following drug perturbation
Measurement: gene expression by RNA-seq

Lenalidomide (hemihydrate) perturbation in A498 cell line (Tahoe Therapeutics)

Increased expression (100):
- TXNRD1 (thioredoxin reductase 1)
- PLOD2 (procollagen-lysine,2-oxoglutarate 5-dioxygenase 2)
- PABPC1 (poly(A) binding protein cytoplasmic 1)
- SERPINE1 (serpin family E member 1)
- ADAM9 (ADAM metallopeptidase domain 9)
- HSPD1 (heat shock protein family D (Hsp60) member 1)
- NAMPT (nicotinamide phosphoribosyltransferase)
- ITGAV (integrin subunit alpha V)
- NRIP1 (nuclear receptor interacting protein 1)
- B2M (beta-2-microglobulin)
- TRAM1 (translocation associated membrane protein 1)
- NRP2 (neuropilin 2)
- RTN4 (reticulon 4)
- STAT3 (signal transducer and activator of transcription 3)
- GPC5 (glypican 5)
- PDIA3 (protein disulfide isomerase family A member 3)
- VPS13B (vacuolar protein sorting 13 homolog B)
- MBNL2 (muscleblind like splicing regulator 2)
- ARRDC3 (arrestin domain containing 3)
- AKAP9 (A-kinase anchoring protein 9)
- SKAP2 (src kinase associated phosphoprotein 2)
- TOP2A (DNA topoisomerase II alpha)
- JAK1 (Janus kinase 1)
- EFHD2 (EF-hand domain family member D2)
- DOCK5 (dedicator of cytokinesis 5)
- NRP1 (neuropilin 1)
- SRGAP1 (SLIT-ROBO Rho GTPase activating protein 1)
- KTN1 (kinectin 1)
- TKT (transketolase)
- KMT2E (lysine methyltransferase 2E (inactive))
- LDHA (lactate dehydrogenase A)
- NAP1L1 (nucleosome assembly protein 1 like 1)
- IRS2 (insulin receptor substrate 2)
- PTBP3 (polypyrimidine tract binding protein 3)
- DDIT4 (DNA damage inducible transcript 4)
- ARL6IP1 (ARL6 interacting reticulophagy regulator 1)
- CD44 (CD44 molecule (IN blood group))
- CENPF (centromere protein F)
- NFE2L2 (NFE2 like bZIP transcription factor 2)
- WAC (WW domain containing adaptor with coiled-coil)
- SMAD3 (SMAD family member 3)
- CBX3 (chromobox 3)
- BIRC3 (baculoviral IAP repeat containing 3)
- GNA13 (G protein subunit alpha 13)
- SMURF1 (SMAD specific E3 ubiquitin protein ligase 1)
- GPRC5A (G protein-coupled receptor class C group 5 member A)
- FTH1 (ferritin heavy chain 1)
- PHLDA1 (pleckstrin homology like domain family A member 1)
- MYH9 (myosin heavy chain 9)
- MARCKS (myristoylated alanine rich protein kinase C substrate)
- NFIB (nuclear factor I B)
- PCBP2 (poly(rC) binding protein 2)
- PCMTD1 (protein-L-isoaspartate (D-aspartate) O-methyltransferase domain containing 1)
- MYOF (myoferlin)
- SET (SET nuclear proto-oncogene)
- MAP3K2 (mitogen-activated protein kinase kinase kinase 2)
- MINDY2 (MINDY lysine 48 deubiquitinase 2)
- MBNL1 (muscleblind like splicing regulator 1)
- WASL (WASP like actin nucleation promoting factor)
- PDLIM5 (PDZ and LIM domain 5)
- NIPBL (NIPBL cohesin loading factor)
- CSF1 (colony stimulating factor 1)
- UBE2H (ubiquitin conjugating enzyme E2 H)
- AVL9 (AVL9 cell migration associated)
- METTL15 (methyltransferase 15, mitochondrial 12S rRNA N4-cytidine)
- NAV2 (neuron navigator 2)
- FNDC3B (fibronectin type III domain containing 3B)
- APLP2 (amyloid beta precursor like protein 2)
- RPS4X (ribosomal protein S4 X-linked)
- SLC7A11 (solute carrier family 7 member 11)
- EXOC6B (exocyst complex component 6B)
- ANKRD17 (ankyrin repeat domain 17)
- MKLN1 (muskelin 1)
- UGCG (UDP-glucose ceramide glucosyltransferase)
- NCEH1 (neutral cholesterol ester hydrolase 1)
- CHD1 (chromodomain helicase DNA binding protein 1)
- ENAH (ENAH actin regulator)
- TNRC6A (trinucleotide repeat containing adaptor 6A)
- ABTB2 (ankyrin repeat and BTB domain containing 2)
- SEPTIN9 (septin 9)
- GARS1 (glycyl-tRNA synthetase 1)
- RPS20 (ribosomal protein S20)
- CAND1 (cullin associated and neddylation dissociated 1)
- FBXL17 (F-box and leucine rich repeat protein 17)
- EIF1 (eukaryotic translation initiation factor 1)
- TMBIM6 (transmembrane BAX inhibitor motif containing 6)
- PTPN14 (protein tyrosine phosphatase non-receptor type 14)
- RPL7 (ribosomal protein L7)
- RPLP0 (ribosomal protein lateral stalk subunit P0)
- PTPN12 (protein tyrosine phosphatase non-receptor type 12)
- HSP90AB1 (heat shock protein 90 alpha family class B member 1)
- UBC (ubiquitin C)
- ANP32B (acidic nuclear phosphoprotein 32 family member B)
- TMED2 (transmembrane p24 trafficking protein 2)
- TMEM106B (transmembrane protein 106B)
- NUCKS1 (nuclear casein kinase and cyclin dependent kinase substrate 1)
- TES (testin LIM domain protein)
- RPS6 (ribosomal protein S6)
- TPR (translocated promoter region, nuclear basket protein)
- TUSC3 (tumor suppressor candidate 3)

Decreased expression (100):
- FRMD4A (FERM domain containing 4A)
- GPC6 (glypican 6)
- IGFBP3 (insulin like growth factor binding protein 3)
- HSPA5 (heat shock protein family A (Hsp70) member 5)
- CP (ceruloplasmin)
- ASPH (aspartate beta-hydroxylase)
- TPT1 (tumor protein, translationally-controlled 1)
- TMSB10 (thymosin beta 10)
- KCNMA1 (potassium calcium-activated channel subfamily M alpha 1)
- TRIO (trio Rho guanine nucleotide exchange factor)
- TSHZ2 (teashirt zinc finger homeobox 2)
- HNRNPA2B1 (heterogeneous nuclear ribonucleoprotein A2/B1)
- CUX1 (cut like homeobox 1)
- ZC3HAV1 (zinc finger CCCH-type containing, antiviral 1)
- CALR (calreticulin)
- ZSWIM6 (zinc finger SWIM-type containing 6)
- VIM (vimentin)
- BLZF1 (basic leucine zipper nuclear factor 1)
- FAM107B (family with sequence similarity 107 member B)
- FN1 (fibronectin 1)
- EXT1 (exostosin glycosyltransferase 1)
- POTEF (POTE ankyrin domain family member F)
- ITPR1 (inositol 1,4,5-trisphosphate receptor type 1)
- CMIP (c-Maf inducing protein)
- RPL35A (ribosomal protein L35a)
- COL5A1 (collagen type V alpha 1 chain)
- CTSD (cathepsin D)
- DGKI (diacylglycerol kinase iota)
- HIPK2 (homeodomain interacting protein kinase 2)
- PDE4D (phosphodiesterase 4D)
- SPDYA (speedy/RINGO cell cycle regulator family member A)
- ABL2 (ABL proto-oncogene 2, non-receptor tyrosine kinase)
- SLC5A3 (solute carrier family 5 member 3)
- RAI14 (retinoic acid induced 14)
- SORCS2 (sortilin related VPS10 domain containing receptor 2)
- HM13 (histocompatibility minor 13)
- TNS3 (tensin 3)
- SCD (stearoyl-CoA desaturase)
- PTMA (prothymosin alpha)
- RABGEF1 (RAB guanine nucleotide exchange factor 1)
- RRBP1 (ribosome binding protein 1)
- GLIS3 (GLIS family zinc finger 3)
- SOD2 (superoxide dismutase 2)
- TM4SF1 (transmembrane 4 L six family member 1)
- RPS24 (ribosomal protein S24)
- HLA-B (major histocompatibility complex, class I, B)
- NDRG1 (N-myc downstream regulated 1)
- HDLBP (high density lipoprotein binding protein)
- PDIA4 (protein disulfide isomerase family A member 4)
- IQGAP1 (IQ motif containing GTPase activating protein 1)
- TPM1 (tropomyosin 1)
- COL8A1 (collagen type VIII alpha 1 chain)
- CADM1 (cell adhesion molecule 1)
- UGDH (UDP-glucose 6-dehydrogenase)
- TPM4 (tropomyosin 4)
- RAB7A (RAB7A, member RAS oncogene family)
- BNC2 (basonuclin zinc finger protein 2)
- PARP14 (poly(ADP-ribose) polymerase family member 14)
- SND1 (staphylococcal nuclease and tudor domain containing 1)
- PLEC (plectin)
- NAV1 (neuron navigator 1)
- ANXA4 (annexin A4)
- P4HA2 (prolyl 4-hydroxylase subunit alpha 2)
- MAP1B (microtubule associated protein 1B)
- FAM20C (FAM20C golgi associated secretory pathway kinase)
- FLNA (filamin A)
- PTPRD (protein tyrosine phosphatase receptor type D)
- PREX2 (phosphatidylinositol-3,4,5-trisphosphate dependent Rac exchange factor 2)
- RPS6KA2 (ribosomal protein S6 kinase A2)
- GRIN2B (glutamate ionotropic receptor NMDA type subunit 2B)
- STK17A (serine/threonine kinase 17a)
- CREB5 (cAMP responsive element binding protein 5)
- SEC16A (SEC16 homolog A, endoplasmic reticulum export factor)
- FRMD5 (FERM domain containing 5)
- PALLD (palladin, cytoskeletal associated protein)
- YWHAZ (tyrosine 3-monooxygenase/tryptophan 5-monooxygenase activation protein zeta)
- VCL (vinculin)
- PMM2 (phosphomannomutase 2)
- PSD3 (pleckstrin and Sec7 domain containing 3)
- ABTB3 (ankyrin repeat and BTB domain containing 3)
- AHNAK (AHNAK nucleoprotein)
- RPL34 (ribosomal protein L34)
- ACSL4 (acyl-CoA synthetase long chain family member 4)
- RHEX (regulator of hemoglobinization and erythroid cell expansion)
- SEC24D (SEC24 homolog D, COPII component)
- GBE1 (1,4-alpha-glucan branching enzyme 1)
- COL4A2 (collagen type IV alpha 2 chain)
- RPL31 (ribosomal protein L31)
- MYL12A (myosin light chain 12A)
- ZHX2 (zinc fingers and homeoboxes 2)
- PTH2R (parathyroid hormone 2 receptor)
- TIMP2 (TIMP metallopeptidase inhibitor 2)
- MMP7 (matrix metallopeptidase 7)
- PAX8 (paired box 8)
- ACTG1 (actin gamma 1)
- SPOCK1 (SPARC (osteonectin), cwcv and kazal like domains proteoglycan 1)
- TMEM263 (transmembrane protein 263)
- CDC37 (cell division cycle 37, HSP90 cochaperone)
- SPARC (secreted protein acidic and cysteine rich)
- SLC16A3 (solute carrier family 16 member 3)
